GABBR1 knockdown 96h PC3
Homo sapiens, Enrichr library L1000 Kinase and GPCR Perturbations

Set type: genes differentially expressed after knockdown, knockout, mutation or overexpression of the named gene
Resource: https://clue.io/

Up-regulated or higher (300):
EFNA3, BCL10, KCNG1, MOS, SPIDR, KRT8, GJC2, PTGER1, TUT1, PHF2, FHIT, RPS9, RNASEL, SMIM2, TNFRSF1A, H2AC14, SLC35C1, GTF2IRD1, SREBF2, SMPDL3B, KLHL29, NBR2, PGLS, NTM, SMIM14,
GPR68, SND1-IT1, SLC12A6, AGRN, MRTFA, TH, ZNF771, SYT17, NIPBL, GRM5, GYPE, DHX34, KSR1, OR7C1, GP6, HPCAL4, CRYBB2P1, CRYGB, KDM3A, CCDC186, ENTPD3, RXFP3, BIN1, IFT54, ZXDB,
MUC1, CD72, CEP162, ASB6, CRAT, VPS13A, ADRA2C, TEX28, ZP2, ACADVL, RAB5B, NGF, GTF2I, IL23A, CACNB2, CACNB3, PDX1, NIF3L1, PRSS21, CSNK1D, CORT, GATC, VPS13C, ABCC1, LHX6,
HSD17B14, ALDH3B2, CST4, RANBP3, EPB41, KLK3, SLC8A1, PRKDC, KIF25, CSDE1, NEUROG1, ANKRD28, SLC2A4, KLHL36, ZPBP, FAM89B, USP5, SYT12, MFSD11, PRX, VPREB1, SLC38A1, KLHL28, FADS2, AAK1,
TTC12, ARL4D, PSPN, NDRG4, RPRD1A, HAO1, GJA1, RNF185, CDK2AP2, MPP3, COL4A4, RAP1GAP, PKDREJ, TNNT1, CD52, LARP6, RABGAP1L, SFI1, HSDL2, PIGB, MTUS2, AGO4, IRF3, CPNE6, GPR132,
NDST4, ELOVL5, OVOL2, LIMK2, RORB, FMO6P, UNC93A, OR3A2, DYRK3, CCDC81, MAP2K6, REL, PIAS1, VPS13D, IL21, DTNB, VCL, DPM1, NTRK3, NPY4R, FETUB, TMEM41B, EEF1AKMT2, GP9, SHH,
GTF2A1, LOC100131510, ZNF365, ARVCF, RPL7, CES1, HOXC10, HP, SNPH, KMT2D, FLJ20712, HOXD12, SLC6A16, ATF4, PGP, ZWINT, LRP4, FCGR1BP, TNIP3, BNIP2, KCTD17, EXOC7, LARS1, GABARAPL3, CADM4,
HLCS, NOS2, SRRT, NXF2, MFAP3L, DENND2D, TARDBP, IFT88, MICALL2, ZNF324B, LIPC, MYL10, PDHA1, CNOT1, LRRC37A3, MAPK4, OR2F2, SOHLH2, CHRNB2, GFPT2, RAPSN, INTS8, MYOM2, IGKV1D-8, CHRNA2,
CCDC7, GGA3, QTMAN, SLAMF7, CHKA, FYN, GRB10, CNOT8, PYGO1, NPPB, IL22, CEP250, HPR, DMRT1, KIF25-AS1, MGC12488, KLKB1, G3BP1, UBOX5, PCDHGA8, MED15, CSTPP1, NRBP1, MORC2, MED31,
HBP1, RUNX1, ZNF839, LYRM9, PF4, LARP4B, CMKLR2, E2F3, C3orf36, PIP5K1C, CDY1, PRR5, NDUFA9, P2RX3, LINC03124, FGF12, DOT1L, ICAM4, C5, MICU1, MBNL3, TIMP1, RNF19B, HCG4, PCDHA2,
PRPF31, CCDC181, SEMA3F, HOXC11, SCN7A, NPPA, NPHS1, ACSL1, SNCG, KRAS, SSTR5, HIVEP1, ALDH5A1, LOC220077, GBE1, BHMT2, CACNG5, TUBA4A, LTBP2, PFDN1, SLC4A5, FBXO4, HOXB9, MRAS, KLF17P1,
CD226, PIERCE1, NUP88, DYRK1B, MEGF9, CCT5, PRRC1, RELA, INPPL1, PHLDA3, NRXN1, PROC, RPS6KA2, NBPF10, KIF5A, OTUB1, ZNF280B, NDRG1, DOC2A, FAM204A, HEXA, AP5Z1, GSC2, PTPRA, SYNGR4

Down-regulated or lower (300):
NEDD4L, SRRM1, XRCC4, DNM2, SEPTIN6, STAMBPL1, MT1G, RABGGTA, WDR46, NME7, MAGOH2P, CISD1, CLK2, LINC00115, MANEA, GPS2, MAP6D1, OPRD1, RFWD3, SPPL2B, CYP20A1, ABHD8, POLD3, MXD1, LIG3,
TRIM3, PRSS12, PIGR, SGK1, RBMS2, NME1, SLC35F5, DUT, GPR25, ZNF484, PAQR5, OSM, CERNA1, UQCRC2, SYT5, LYZL6, PHF1, ARHGEF11, EFEMP2, MLL4, YARS2, ZNF493, METTL9, E2F5, ABCD2,
COXFA4L2, ATP6V1B1, PLA2G12A, WWC2, CLCNKB, ZNF613, DDX47, SCN3A, SPAST, HSD17B1, EXO5, MUS81, MOCS3, SLC30A5, IFNA6, LRPPRC, ATF7, TMEM120B, INTS11, CSNK1G2, EMCN, FOXN3, MRPS28, POLR2C, EREG,
MAP4K3, GABRG3, BBS7, TUBGCP5, KCNA3, PPIAL4A, RAB1A, IGH, FIRRM, MTF1, CAPG, RPS3A, BAP1, PLGRKT, SUPT7L, PCMT1, PPCDC, TRMT61A, IGHMBP2, ZNF207, PROSER1, RHOC, CEP97, BLZF1, SAP30BP,
SAP130, ARHGEF17, RPL37A, GPR4, ARL14, RAN, TTC38, WNT10B, ZNF254, P3H1, CDH4, CLCN7, SRPRA, MFSD6, HS3ST3B1, MTHFR, CCT6B, ZNF557, AKIRIN2-AS1, SMAP1, TBC1D22B, PRDM13, LOC100287590, RPGRIP1L, URB1,
AP1G1, PLK4, H4C13, ATP5MC2, KIF15, RRM2, CDCA3, ZBP1, LRP8, TPT1, ZKSCAN7, CCDC86, ANXA2P3, NRP2, CTAGE9, RNF2, ZNF668, LOXL2, ARFGAP1, NPR2, GTF3C2, TFPI2, P2RY10, CCDC28B, DCAF7,
ZNF174, TCF12, AFG2B, GSPT2, PEX1, GGA1, ZNF747, NSG2, CHD9, IGFALS, TGDS, SUMO1, DEPDC5, MYEF2, DAD1, EEF1A2, RPS15, CDC6, GDNF, CAMK4, CLDN8, HSD11B2, MFAP4, KL, ITGAE,
TFDP1, TUBGCP2, CSN2, CSN3, PTGER3, HAUS6, ZNF3, NCOR1, CYB5R4, ADAMTSL2, NAA35, ZCCHC8, ASB7, MRM1, RFC3, ICE2, POLR3K, ACVR1, FANCA, GLI1, FASTKD2, AP3B2, RPS17, CEP350, NR2F6,
TXLNG, NPC1L1, PLOD3, NAGPA, HYDIN, MEAF6, PRKN, TSR1, ZNF675, DERA, CASP8AP2, NCOA2, MRPL4, SYDE1, TMEM158, SUZ12, TIA1, KIAA0087, MAGEB1, PIK3C3, CNGB3, RPS14, DMAC2, LRFN3, PKP4,
NR2C2, MAFK, HLA-C, SNHG20, NDUFAF7, GPR135, KAT8, ZNF322P1, ABCC10, CENPT, TRIM27, PPP1R3D, VPS52, NELL1, LRAT, FTSJ3, OGN, EXOSC2, POLR1E, NOL6, TNFRSF21, HBZ, H2BC3, SMO, DDX25,
MRPL46, CTCF, DHX58, BCAS2, SUN1, COA1, KLRC4, PLA2G7, UBXN6, LONP1, MYOT, DERL2, ERP44, PDE4D, WIPI1, TOX3, ATF2, SYNPO2L, MAP3K14, NACA2, RWDD1, CXCR3, MYOZ1, DDX19A, MAGEC2,
APOBEC3A, SLC4A2, NDUFAF5, TMEM208, CLEC4A, ZFYVE16, ADAM20, LINC00597, QTGAL, COA7, PPM1B, GOLGA1, RABL6, GOLGA2P5, PTAFR, HNMT, PHF3, SLC43A3, REV1, PPP2R5A, RECQL5, SEC24D, GAS1, TTK, MYO19
